Set: HAO1
Species: Homo sapiens
Database: Harmonizome dataset LINCS L1000 CMAP CRISPR Knockout Consensus Signatures
Description: hydroxyacid oxidase (glycolate oxidase) 1. This gene is one of three related genes that have 2-hydroxyacid oxidase activity yet differ in encoded protein amino acid sequence, tissue expression and substrate preference. Subcellular location of the encoded protein is the peroxisome. Specifically, this gene is expressed primarily in liver and pancreas and the encoded protein is most active on glycolate, a two-carbon substrate. The protein is also active on 2-hydroxy fatty acids. The transcript detected at high levels in pancreas may represent an alternatively spliced form or the use of a multiple near-consensus upstream polyadenylation site. [provided by RefSeq, Jul 2008] (NCBI Entrez Gene Database, 54363)
Link: https://ncbi.nlm.nih.gov/gene/54363
Set type: gene perturbation
Association: gene-gene associations by differential expression of gene A following perturbation of gene B
Measurement: gene expression by L1000 assay

Increased expression (250):
CDC42, CA2, XIC, TXNDC9, RAB4A, FABP4, DCUN1D4, THBS1, REEP5, MPO, GRB7, RBM3, COMMD8, XPO7, SPTSSA, S100A2, TFRC, TOB1, DEFB1, S100A9, ARNT2, TIMM9, SKIC8, CNIH4, RPA3,
DSE, TCEAL9, GATM, ELANE, ITGB3BP, DYNLT1, CD9, PLN, ACOT9, RSL24D1, ATG5, CXCL12, TAGLN2, RAD51AP1, PUDP, PEX3, ACAT2, PBK, FZD6, SPINK1, JAG1, CRYBG1, NFATC3, DNAJA3, CTSG,
CEP15, HTRA1, COL2A1, SIX1, LTBP1, PCSK1N, TMEM14B, C7, ITGBL1, COX7B, EAPP, RLIG1, CHEK1, ACTL6A, KCTD12, SLC35A3, TNC, PCLAF, AZU1, CRIP2, MPC1, S100A8, CTNNAL1, PPP3CB, MS4A3,
POLE3, BMAL2, NUSAP1, CRABP2, ORC1, ID3, POLR3K, MRPL42, DLST, RPL10, TWSG1, TMPO, SRSF1, FLNA, OIP5, S100A7, DMAC2L, LGALS13, EIF1AX, PTGIS, BPHL, PPP1R3C, AGPAT5, MED28, MOCS2,
CGRRF1, ASF1A, MECOM, ACTG2, CSRP3, TMEM106C, PHB2, CNIH1, UBE2E3, HMBS, LRRC17, CXCL14, PTPN13, CST6, ENC1, RCN2, HIKESHI, CDCA3, DAZAP2, RPS17, RNASE2, SLC37A4, CNOT7, MRPL13, WDR76,
UCHL1, PIP5K1A, COPS4, FOXC1, DVL3, SMC1A, TEX30, TSPAN6, TRAM1, CSTA, TGFB2, NDC1, ATP5F1C, CCNC, CCNE2, DENND1B, ARL1, CARHSP1, MNAT1, SHCBP1, SDC2, HSD17B2, ACYP2, HBD, CLGN,
TUBGCP4, EFEMP1, PRR4, SLC4A1, IFRD2, TUSC3, RXYLT1, APH1A, FABP3, KRT81, ALB, ANKRD49, ACTA2, TRAPPC2, OSER1, PMM2, YEATS4, PER3, CDC7, FHL1, BAG2, CLU, GUCY2C, ESD, PLS1,
LSM1, FGFR2, PDE4B, SNRPG, FKBP4, AKR1B10, GLTP, ACTB, OSMR, E2F8, VEZF1, FBN2, NAT1, UXT, ERH, BTG3, DEFA4, EEF1A2, SDHAF3, MTAP, VTCN1, SMIM8, SNX3, AP1S1, RNASE3,
PLK1, EREG, HNMT, ATP5MC2, CREG1, PEX2, TRAPPC13, HACD3, ITGAE, FEZ1, CRYZ, RAPGEFL1, VBP1, SEC23A, EEF1E1, CIAO3, CDC6, PCSK6, SOAT1, UBE2N, EMD, LRRC40, ENSA, SGMS1, MAT2B,
STRN3, TMEM63A, SUPV3L1, CAPN2, PPA2, MFAP4, SAR1B, EOGT, HNRNPA0, ID1, PRDX2, CFD, PAM16, MT1E, MRPL17, IFI44, BEX3, LSM2, IRF8, PRKD3, PHTF2, ARID4A, DCUN1D1, XPNPEP1, COPS7A

Decreased expression (248):
RPS4Y1, HSPA1A, NRCAM, TCTA, KDM5D, CASP10, PUF60, CEACAM5, EIF1AY, EIF5A, TFF1, KRT19, STC1, LEF1, TCN1, COBL, DLK1, MAGEA3, S100P, PPP1R15A, SORD, GUCY1A1, MLPH, VEGFA, SERPINA1,
GNAS, LPCAT1, RGS5, AGT, DHDDS, TCIM, JUND, AQP3, TMEM176B, HSPA6, PODXL, TSPAN13, MAP7, KCNJ15, H2BC5, TFF3, LYN, CANT1, KLK11, PLOD2, APOL1, KCNJ16, KLRK1, PRR5, CRYAB,
ASRGL1, TIPARP, PLXDC1, CYBA, FYB1, CEACAM6, CSRP2, SH3BP4, TM9SF3, RRAGD, TBC1D4, SLC39A4, AOC1, MMP7, ZSCAN18, NUCB1, GLG1, MARCKSL1, PRF1, PLAAT3, ARID4B, TLE4, YIPF3, RETREG2, BAZ2B,
CST1, AEBP1, CD8A, QPCT, CLIC3, SEMA4D, NPC2, APMAP, APOLD1, ADM, CIAPIN1, CAPG, DDX3Y, NID2, FMO2, JARID2, BAG3, PLIN2, HSPB8, RNF19B, PTPRN2, FTH1, ATP6V1D, AZGP1, CDH1,
NOP53, EFNB2, SCD5, PLEKHO2, CX3CR1, EDN1, SNX10, GALNT7, SCG5, IRS2, SOX17, TTC17, EGFL6, P4HA2, MAF, TAC1, TRIM52, TPST2, SLC12A7, PFKFB3, GPNMB, SERPINB6, SCD, EGR2, TGM2,
GADD45A, CYFIP2, TIMP4, SERPINI1, DNAJB2, PBXIP1, H2BC12, LTF, CHST2, SYNE1, NPY1R, BSCL2, TLN1, CXCL8, GALC, RBM34, TYMP, FPR1, RNF130, UPF3A, PTGER4, SCGB1D2, RBPMS, LCN2, ASS1,
CHCHD7, PLAAT4, LCK, GALNT2, GALNT11, GRAMD4, IER3, OPHN1, PCSK1, OLFML2A, DYNLL1, OCRL, NAB1, WARS1, NDRG1, TPSAB1, H2AC6, MYO1F, TMEM176A, KYNU, SPATS2L, QDPR, DROSHA, ECM1, SLA,
CLPX, NEU1, TNFRSF21, ACO2, EGR1, ATP2A3, LBH, F3, KCNJ2, PSAP, KDM6B, MAN1C1, TXLNA, ADAMTS1, MGLL, ITM2A, CHST15, CALCA, ADRB2, FCGBP, CLIP2, SCGB2A1, MT1M, ARAP2, TBC1D31,
COL4A1, CXCL5, NASP, ALDH1A1, PIK3C3, DNAJB6, TNFAIP3, SAFB2, RELB, PLAG1, CNDP2, STX16, C2, IDO1, SPOCK1, LIMK2, MLLT3, HTATIP2, MUC5B, CFI, RHOB, PIM1, LY6E, IFITM1, PPIG,
HIBCH, MBL2, A2M, HSPH1, CALB1, SLC2A10, ELMO1, TBC1D16, ITGB5, MT1X, GPRC5B, ENTPD6, SIK1, MVP, SORBS2, CD163, ST18, ZFAND5, LAMB1, EFEMP2, NKG7, ESF1, SCGB2A2
